MGS640 Human skel musc 20wk resistance training age60to80y v age20to30y GSE47881
Homo sapiens, Enrichr library SysMyo Muscle Gene Sets

Study: GSE47881
Set type: genes differentially expressed in disease samples or models against controls
Resource: http://sys-myo.rhcloud.com/

Down-regulated or lower (167):
MED22 CCDC167 ESPL1 SLC5A11 KAZALD1 PSMG4 MRPL43 LPAR2 ZDHHC22 FAT2 UTF1 ZNF358 LRWD1 SSC4D SCO2 NT5M RP11-524O1.4 ZBTB47 LAMTOR4 BBC3 HUNK COA4 NAA38 TUSC2 USE1
LRP3 PSMD8 ANKRD9 NDST1 POPDC2 C1QTNF1 SLC3A2 TMEM221 RP1-37N7.1 RP4-758J18.2 MRPL34 HDAC11 STK11 OR3A3 RP11-91G21.1 ADGRD2 ITGB1BP2 LSM1 OR10J1 PERM1 RNASEH2C RIN3 AC007967.3 GPR20 DUSP9
ZNF696 PLCG1 RHBDD3 DCDC2B SAPCD2 ZNF32 AC008753.4 PTAFR TNS2-AS1 EFEMP2 CRB2 HSD17B14 B3GNT9 KIF26A NEURL2 FAM171A2 TOMM7 CCNJL CNIH2 ATP13A2 ATAD3A RP11-700H6.1 AKAP4 F10 WTIP
ACAP1 UBE2M P2RX2 HERC2P10 TRIM72 OST4 GADD45GIP1 RP1-199J3.7 GJA8 SHARPIN FAM171A1 SLC29A4 FASTK TBC1D16 AC010524.4 FBXW4 RBM38 CCIN SACK1A TEX2 NADK LOXL3 PAQR4 CHPF2 HSF1
NR2F6 ASPG TMEM151A NPBWR1 SDHB STK40 H2AC25 MROH1 SHISA4 CCDC85B TAMALIN RP11-508N22.12 RPS19BP1 NDUFAF8 NPFFR1 RP11-315O6.1 PRORY NUDC LINC01260 VENTX CLPB ARHGAP22 ESRRA RP11-783K16.13 APOO
CISD3 TMUB1 RP11-425D10.10 CSF2RA ZFTA MFSD12 PHF19 TEX264 CTB-58E17.1 CDKN2D PRR22 MAST1 AC079742.4 ANKRD52 PTGES2 RPL22P22 IGSF9 CDH23 TEKTL1 DLGAP3 TOP3B SOD1 GZMM CCKAR ENDOG
NACC1 SEMA6B SLC39A13 FOLR3 ARHGAP45 TPSD1 STOML2 CLEC11A CTD-2619J13.27 MEGF8 EPHB4 HROB TKT RCOR2 SIPA1 CDK20 MTLN
